Organism: Homo sapiens
Source: Enrichr library LINCS L1000 Chem Pert Consensus Sigs
Set type: genes differentially expressed after treatment with a drug or compound
Resource: https://maayanlab.cloud/sigcom-lincs/#/Download

Up-regulated or higher (247):
ACKR3 DSP DDB2 IFRD1 FCGBP LAMB3 DDIT4 LOX SINHCAF ALDOA GPI MMP12 CKB TMEM45A SLC25A36 PGM1 GRB10 GOLGA8A EGLN1 PKM KDM3A COL11A1 OSER1 HBEGF DUSP3
PTGS2 BIRC3 SOX4 SDC2 GRAMD2B VLDLR BTG3 HK2 ELL2 ANG SLC2A3 ASNS ENO2 KDM5B IGFBP5 BNIP3 JUNB MAP1LC3B RAB20 CCNL1 CHIC2 FABP7 BACH1 MT3 ADM
PADI2 CTH CSRP2 AREG BHLHE40 SLC2A1 MFAP5 TUBB2A PGAM1 PTX3 DDX41 NDRG1 FEZ1 LRP4 STC2 STK38L TNIP1 HK1 SPAG4 INHBB CDK19 CEBPG ZBTB1 TGIF1 NEDD9
RNASET2 SLC12A2 WDR45B OXSR1 BNIP3L EIF2AK3 CXCL8 PLAUR YEATS2 SLC7A1 P4HA2 MTHFD2 ARG2 INHBA IRS2 CRYAB ARHGEF2 EGLN3 PPFIA4 BEND5 SIK1 P4HA1 HMOX1 SLC38A1 ISG20
RNMT VEGFA CD55 S100P KLF4 NUP58 GLRX CCNG2 MKNK2 TGFBI CLDND1 TSC22D3 IGFBP2 PPP1R3C FAM162A MAFF DDIT3 SLC16A1 KLF6 BMP2 JMJD6 ZMAT3 PGK1 FXYD3 RLF
IGFBP3 TFRC IER5 BCL10 SLC39A14 SLC7A11 MUC5B INSIG2 SEC61G DPYSL4 DUSP14 EGR3 EIF4EBP1 FOS SERTAD2 CA9 APOD GNAS KDM6A NUPR1 PHGDH STC1 EGR1 CSGALNACT2 AGR2
TMEM158 DUSP6 LIF WSB1 CLIC4 FOXO3 ATF3 FOSB PFKP TNFRSF10B PMEPA1 DUOX2 RIOK3 TNFAIP3 HILPDA PPP1R15A TFF1 CLDN4 MAP4K4 NARF PDK1 GPRC5A SERINC1 TYMS IER3
STK17A TIMP3 PLOD1 CDKN1A SLCO4A1 ENO1 PXDN TGFA CREB5 VGLL4 KLF10 EIF1 CHSY1 PFKFB3 DNAJB9 GADD45B ANKZF1 CSNK1A1 FHL2 HEPH DUSP5 FEM1C PDGFA FOSL2 AKAP12
PLOD2 TUFT1 JUN DENND5A ZNF654 MXI1 HERPUD1 JOSD1 ATF4 GPR137B PMAIP1 TXNIP BTG1 AK4 ALDOC NRN1 TF EDN3 IL6 PHLDA2 DNAJB2 PLAT GBE1 BACE2 GDF15
FOSL1 COL9A3 TFF3 KRT14 TES SLC6A8 EGFR FAM13A BTG2 MARCKSL1 NR4A1 TUBB2B ANGPTL4 CEACAM7 ERO1A CCL20 COXFA4L2 RIPK2 LOXL2 TRIB3 NFIL3 FSTL1

Down-regulated or lower (240):
ABCA3, ABHD10, ACAT1, ACOT7, ACSL1, ADA2, ADH1B, ADIRF, ADO, AIFM1, AKR1C1, AKR1C2, AKR1C3, ALDH1A1, ALDH3A2, ALDH8A1, ALDOB, AMDHD2, ANPEP, AQP3, ASPM, ASRGL1, ASS1, ATG3, ATP5MC1,
AURKA, AURKAIP1, BIRC5, C1QBP, C7, CAD, CADPS2, CBR1, CCL19, CCNA2, CCNB2, CCND3, CCNF, CD8A, CDC20, CDC25B, CDCA3, CDCA8, CDKN3, CEBPA, CENPE, CEP55, CFB, CHGB, CHI3L1,
CIT, CLDN10, CLU, COA3, COASY, COL1A2, COL3A1, COL6A3, CPB1, CPS1, CPT1A, CTSH, CXCL11, CYP2E1, CYP4B1, DACH1, DAPK1, DCTN3, DHDDS, DKK1, DLGAP5, DNAJA3, DPAGT1, DPH2, ECHDC3,
EHMT2, EML3, ENG, FAH, FAM50B, FANCG, FBP1, FCER1A, FH, FMO3, FXYD2, GALNT11, GALT, GATA2, GCDH, GEMIN6, GIMAP4, GIMAP6, GOT2, GRB14, GRWD1, GTF2H4, GUCY1A1, GZMB, HERC2,
HERC5, HJURP, HMGB3, HOPX, HPGD, HSD17B10, HSD17B6, HSPA1A, HSPA8, HSPB1, IFIT1, IFRD2, IGF1, IGFBP4, INA, IRF8, ISCU, ISOC2, JADE2, KCNS3, KCTD12, KIF14, KIF18B, KIF20A, LAMP3,
LBR, LSM5, MAGEH1, MAN1C1, MCOLN1, MDFIC, ME1, MECOM, METRN, MFAP4, MGP, MKKS, MMACHC, MPP1, MRPL12, MRPL20, MRPL3, MRPS12, MRPS30, MSL1, MSRB1, MTCL1, MYCL, MYOF, NAA15,
NAPA, NDUFAF3, NDUFS8, NEFH, NEIL3, NIPSNAP1, NNMT, NOP56, NPY1R, NQO2, NR2F1, NR2F2, NTS, OGDHL, OXA1L, PBK, PBX1, PBX3, PEBP1, PEG3, PEPD, PFAS, PGD, PILRB, PLAAT4,
PLK1, PNKP, PODXL, POLD2, POLE2, PON3, POP5, PSMB8, PSMB9, PSMD6, PSRC1, PTCH1, PVALB, QDPR, QPRT, RAD9A, RANBP6, RIDA, RRS1, RUVBL1, RUVBL2, S100A8, SAMHD1, SAXO6, SCLY,
SDF2L1, SFTPB, SHLD2, SLC26A2, SLC38A4, SLC3A1, SLC7A8, SNRPF, SRM, ST6GAL1, STOML2, SUOX, TACSTD2, TAF10, TAF5, TAF9B, TARP, TBC1D4, TDO2, TIMM13, TMEM147, TMEM208, TMEM97, TOMM40, TPSAB1,
TPX2, TRAPPC3, TRIM14, TRIP6, TROAP, TSPYL5, TTK, UBE2C, UCHL1, UCP2, UNC13B, VASH1, VCP, WT1, ZMPSTE24

Gene list: VU-0418947-2
